Organism: Mus musculus
Source: KEA3, kinase perturbations GEO library
Content: genes that change after a single kinase is perturbed (GEO study)

Genes (280):
Tcim, Mab21l4, 2610034B04Rik, 2610524H06Rik, 3110053B16Rik, 4933431E20Rik, 5830417I10Rik, P2ry10b, A730020M07Rik, Acan, Adgrg7, Agmo, Aim2, Akr1c14, Aldh1a1, Aldh1l1, Alpl, Angpt1, Anks4b, Apob, Atad2, Atp10d, AW112010, Axin2, Bcl2l15,
Bicc1, Birc3, Bnc1, C1ra, C1rb, C1s1, C1s2, C3, Calml4, Ca12, Casp1, Casp4, Ccl2, Ccl20, Ccl7, Cd14, Cdc42ep3, Cdh17, Ceacam1, Celsr1, Cfap69, Cfb, Cideb, Clca1, Clca2,
CLCA4, Cldn2, Cldn6, Cmbl, Cp, Crip1, Csf2, Csrp2, Ctsh, Cxcl16, Cxcl3, Cxcl5, Cxxc4, Cybb, Cyp51, D030025P21Rik, Radx, Dcbld1, Ddah1, Dio3, Dlx4, Dna2, Dscc1, Dtx4, Edn1,
Egln3, Ehf, Eif4e3, Enah, Enpp4, Epas1, Ephx2, Evc, Evc2, Exo1, F2rl1, F3, F730043M19Rik, Fancb, Fbln1, Fcrl1, Ffar4, Gabrp, Galnt3, Gca, Gcnt3, Gjb5, Zfp991, Gnai1, Grb7,
Gsdmd, H1f1, H2-Q5, H60a, H60b, Hells, Hhip, Hnf4a, Hpse, Hs3st1, Htra3, Idi1, Ifi47, Ifitm3, Igf2bp1, Igf2bp2, Il13ra2, Il17re, Il22ra1, Il36a, Irs1, Itga1, Itga2, Kcnd1, Kcne3,
Klhl13, Krt20, Krt23, Lbp, Lcn2, Lgals2, Lgals6, Lpar4, Lpcat4, Lrrc75a, Lsr, Ltbp2, Ly6c1, Ly6a, Mall, Mcm3, Mcm4, Mctp1, Misp, Mkx, Mme, Mmp13, Mpzl2, Mrc1, Mt2,
Mtbp, Mthfd2, Muc1, Myo15b, Myo1b, Myo1d, Myrf, Nadk2, Neurl1b, Nlrc4, Nos2, Notch1, Nr1h5, Ca2, Nrp2, Nt5e, Nuak2, Oasl1, Olfml3, Or8b9, Orc1, Orm3, P2ry6, Padi2, Papss2,
Pawr, Pde9a, Pdgfb, Pdx1, Pik3r5, Pilra, Pilrb1, Pilrb2, Pkhd1, Pklr, Pla1a, Plac8, Plekha6, Plet1, Pm20d1, Pola1, Pola2, Prcp, Prim1, Prnd, Prss35, Psat1, Psca, Ptprb, Rad54l,
Raph1, Rasgrp3, Rbp2, Rbp4, Rbpms, Rgs2, Ripk3, Rnf43, Ror1, Rorc, Rps6ka1, Rspo3, Scara3, Sel1l3, Selenom, Selenop, Sema4a, Sema4f, Serpinb5, Serpinb7, Sim2, Slc17a4, Slc25a13, Slc39a4, Slc40a1,
Slc43a3, Slc67a1, Slc7a11, Slco3a1, Slco4a1, Slf1, Slfn2, Smpd3, Snord118, Sod3, Spats2l, Sprr2e, Sprr2h, Spry1, Spry3, Stard4, Sting1, Ston2, Stra6, Sult2b1, Sycp1, Syt13, Syt14, Tfcp2l1, Tfrc,
Tgm2, Tjp3, Tlcd4, Tmem176a, Tmem176b, Tmem37, Tmem45a, Tmem97, Tmigd1, Tmtc2, Tnfaip2, Tnfrsf1b, Tnip3, Tnxb, Tonsl, Trf, Trim30a, Trim46, Trps1, Ucp2, Upk1b, Urah, Vav3, Vsig1, Wdr54,
Wnt7b, Xist, Xpnpep2, Zfp605, Zfp618

Set: IKBKB KO MOUSE GSE30049 SAMPLE 2245
